Organism: Homo sapiens
Source: Enrichr library LINCS L1000 Chem Pert Consensus Sigs
Set type: genes differentially expressed after treatment with a drug or compound
Resource: https://maayanlab.cloud/sigcom-lincs/#/Download

Up-regulated or higher (241):
FOSL2, RGCC, PAPSS2, S100A10, IRS2, CHORDC1, PCK2, HBEGF, CD55, GCNT3, PMAIP1, BTG1, GPRC5A, CRYAB, HTATIP2, HSPA4L, TUBB2A, TYMP, PPDPF, PHLDA2, RND3, ARC, PPP1R15A, SFN, MAP1LC3B,
VAPA, UCHL1, ISG20, DNAJB1, PTP4A1, ITCH, CALML5, TXNRD1, XBP1, DSG3, AKR1C1, ZFP36, NFIL3, LST1, NOTCH3, LY6D, VCAM1, MLLT11, ME1, PKP1, IER5, KLK6, CLU, FOXF2, KIF1A,
SPRR3, CHAC1, DYNC1LI1, NAMPT, LYZ, SMCO4, KRT5, HSPA1A, KRT6A, DSP, IFRD1, LAD1, NDRG1, CCDC59, CLCN3, RHOC, IL1R2, GAB2, MS4A6A, APOC1, HSPA6, STAR, OPN3, CSTA, COCH,
YAP1, KRT6B, TXNL4B, SPRR2B, HSP90AB1, CAPN2, S100A7, ARG2, BAG3, BRD4, COL6A2, SPINT2, CHI3L2, ZG16, GADD45A, EIF5, HSPA5, EMP1, SMOX, ADM, MXI1, AKR1C2, CDKN1A, ALDH3A1, ATF3,
DNAJB9, TLK2, CA2, TES, HSPA13, JUN, RIT1, CTSL, STX3, PIR, TGIF1, PLIN2, STEAP1, CTSB, GAL, TPP1, PHLDA1, IMPA2, KLF6, CEBPB, HSPH1, CDKN2AIP, ERBIN, FOSL1, MAFG,
SLC7A7, ARHGEF2, SLC3A2, RIMS3, STMN2, PSAT1, FOXD1, TDP2, ABHD4, CHIC2, DYNC1LI2, NEFM, RRAS2, DNAJA1, FHL2, FTH1, SMAD1, TMEM176A, MSMO1, P4HA2, P3H2, S100A9, GABPB1, TMEM176B, FEM1C,
CHMP4A, RAP2B, PDCD10, ASNS, HSPA2, CDH1, HSP90AA1, DUSP5, MALL, MYC, AVPI1, CALML3, SLC48A1, DNAJC6, GPM6B, EGFR, STC2, PLPP3, MLF1, SMAGP, DDIT4, DENND1B, SLC7A8, TRIB1, SLC4A4,
RIOK3, DNAJB2, MT1M, HMOX1, CEBPG, LTF, KRT16, EGR3, GULP1, MAFB, CXCL8, KLF4, SEL1L3, PTX3, KEAP1, GCLM, LMO4, AKR1B10, JUND, ANXA1, PRNP, HERPUD1, UPP1, EIF1, ANKRD10,
DLK1, DNAJB4, PLK2, SLC7A11, SLC2A1, JUNB, LPAR1, SERPINH1, TANK, SPAG9, EIF2S2, PI3, TRIB3, CACYBP, CTH, RAB32, ANKRD12, HSPA8, HMGCS1, TNFRSF12A, GAREM1, LHFPL2, DDIT3, KDM5A, SLC7A5,
GATAD2A, RHOB, GABARAPL1, ABCG2, STAM, AGO2, PMP22, JMJD6, RNF19B, ATP2B1, SQSTM1, UGDH, ATF4, CBS, AMDHD2, LGALS2

Down-regulated or lower (249):
TOP2A, DIS3, DHRS1, SMARCA1, ACP6, PALMD, TRAF5, SRSF5, MAGEA3, RSAD2, CPE, APOH, MX2, APMAP, NPY1R, RBP4, TBC1D2B, ORM1, CTSC, IGF1, TACSTD2, MAGEA6, IFIT1, IFIT3, DEPTOR,
TACC1, LGALS1, MEIS2, ANXA6, ALB, FAP, NUP107, RRAGD, OAS3, TKTL1, ENY2, NPIPB3, TNS1, CROT, KANK1, MECOM, PDLIM3, ERG28, SCNN1A, AOC3, SLIRP, RFX5, MCM3, PLPP1, SFRP4,
RRS1, OAS1, TPM2, ARHGEF40, SPARC, TGFBR3, CIRBP, UGT2B28, NISCH, TFAP2C, PLN, TNFRSF25, SFRP1, PEG10, SPINK1, LGALS3BP, ADH5, COL4A6, F2R, CCNF, ISG15, DCPH1, SPDEF, MX1, MXRA5,
PTCH1, LAMA5, PCNA, FUBP1, PCP4, LHFPL6, RERE, ALDH3B2, RFTN1, ZNF160, PSCA, UBE2G2, ITM2A, MCM4, SALL2, KRT7, IRS1, PLAT, GINS1, PDCD4, POP5, ADGRF5, ZNF587, EPN2, CEACAM1,
CPS1, ACTG2, AOX1, SGCE, GBP1, NAV2, MN1, TMEM63A, NREP, BMI1, TMPRSS3, CSAD, DSCC1, PDE1A, COL7A1, GALNT2, RBPMS, PIP, GNG11, EXOSC7, ST6GAL1, HLTF, PBX1, ZNF185, IFI44,
RPS6KA1, NFIB, GOLGA8A, FHL1, NUAK1, CNN1, LRRC17, ELK3, PIK3C2B, HERC5, TNS3, SRSF1, CALD1, NCAPD3, TFPI2, DHRS2, TIMP3, GPX3, RAB4A, PNN, RRM2, PLIN1, CYTL1, KIF2C, ASCL1,
PODXL, IFI44L, TFF1, GATM, SUV39H1, LMO2, HES1, TFF3, LPXN, IFI6, TOX3, DPYSL3, TMT1A, SORL1, GSTM3, EHD3, FABP4, GTF2H3, UBR7, ADIPOQ, THYN1, CAV1, ITIH3, GAS1, MYH11,
ZNF264, CYP2E1, ADH1B, TP53I3, NR2F2, KANK2, MLLT3, NAT1, EBP, SNX1, LRIG1, MARCKS, IFI16, ROBO1, ATP8B1, ARL3, CCNL2, IGFBP5, INPP5A, PAPSS1, TSPYL4, MREG, PPIH, ATP2A3, GINS4,
CHRDL1, POLG2, OAS2, HMGCS2, RASA4, GNAS, SPDL1, MAGEA12, FEN1, ZNF652, MLEC, SRPX, ADARB1, LIG1, SORD, SLC25A12, BST2, DPP8, USP18, MFAP4, PIH1D1, HOXA10, KRT23, MEIS1, C3,
LAMB1, BCHE, TM7SF2, CDK1, SDC2, ADD3, TRMT2B, TRIM14, MUC16, B4GAT1, EMP2, CILP, ATAD2, HERC6, MFAP5, VTCN1, ARHGDIB, CHCHD7, ACACB, PER3, TARDBP, SOX4, ESR1, ATP10D

Set: CVF-SUMO-11
